Organism: Homo sapiens
Source: Enrichr library RNAseq Automatic GEO Signatures Human
Set type: genes differentially expressed between conditions of a GEO RNA-seq study

Up-regulated or higher (250):
GPBP1, SUCO, SLC36A4, NPW, BRMS1L, UBA6, ZNF320, CCNI2, ZBTB18, FAM199X, TSPAN6, ZNF280D, TMEM106B, MRPS30, PIGN, KIF5B, MAP3K10, MAN2A1, ZBTB41, ZNF443, NFAT5, RAB23, SNX14, GTF3C3, RP11-740N7.3,
STK11, AC234582.1, DPY19L4, ZZZ3, HOOK1, STT3B, CERT1, MIOS, ALCAM, CXADR, LIN7C, ANKUB1, LRRC26, MALT1, BTG3, MSH2, PGM2L1, G2E3, SPAST, SCD, NMD3, TLNRD1, CD300LD, CFC1, SNX18,
DENND6A, SLK, MINDY2, TAX1BP1, PIGX, UACA, NCKAP1, KCTD16, USP14, DESI2, EVI5, COPB1, MBIP, CENPE, HS2ST1, MIMS1, AC098826.5, TAF1D, B4GALT6, TPGS1, DGKH, NIPAL2, ASPH, TMEM41B, THUMPD3,
MATR3, SYCP3, TM9SF3, SELENOI, AASDH, ZNF502, ZNF865, KLHDC4, GEN1, AC009060.1, LTN1, BBS5, CEBPD, DCAF10, HDAC2, UGGT2, LRP5L, C1GALT1, CDC40, MFHAS1, CLOCK, APOA4, SAMD5, CAND1, MTREX,
FERRY3, TMEM165, DCBLD2, MIB1, WDR75, CCDC85B, LYRM2, CEP83, ATAD1, ZFAND5, PPIG, TBL1XR1, NADK2, TSNAX, LRATD1, RP4-706A16.3, CEP290, CARNMT1, ZNF787, NPDC1, PDP1, PHLDA3, DCP2, TLK1, FBXO45,
PGAP1, RP11-313J2.1, CUL5, ATP13A3, TMEM168, L2HGDH, GPCPD1, STAMBPL1, PRPF40A, DNASE1L2, SMAD6, PAXBP1, PPM1B, ZNF638, AXIN1, PI4K2B, GNL3, GRIN3B, APOA1, ZNF33A, MAP4K3, PDIK1L, GABRA4, RNF2, RPAP3,
EIF5A2, TOR4A, NLRP11, ZNF644, ZNF837, PPP2R5E, ZNF146, ZNF654, EMB, NUS1, DNAJC21, ANKRD30BL, TNFRSF11A, APOB, ENAH, ZDHHC20, YIPF4, MTTP, CWF19L2, PAWR, DBT, YY1, DVL1, SLC39A10, FBXO11,
PRMT9, SMARCA5, SKIC3, FASTKD2, SEC63, OTUD6B, BNIP3P4, CD47, KRR1, SCRIB, WFIKKN1, FAR1, GPSM2, ODR4, ATP11B, MEX3D, ROCK2, UQCRFS1P1, BPNT2, MARCHF7, ZNF12, RETREG1, ZC3H11D, GOPC, RP11-5A19.5,
CEP112, PTCHD1, FBXL19, GTPBP10, TRAPPC6B, PIBF1, EDEM3, SREK1IP1, SYNJ2BP, PURB, SENP6, CYP2R1, MYNN, LRPPRC, TNPO1, ETAA1, NAPG, SMC6, P4HA1, CEBPZ, MDM2, IZUMO2, IFI6, TNK2, TASOR,
DIS3, PUS7L, USP31, ZNF579, IER5L, RNF145, XKR6, HCN1, PNPT1, PIAS2, ANKRD26, WDR12, MAP3K5, TMEM263, ORC4, MIS18BP1, UBA5, GMCL1, SMAD5, TMPRSS15, CEPT1, SERPINA7, PITPNC1, PRKCI, QPCT

Down-regulated or lower (250):
AAAS, ABI3, ACO2, ACRBP, ACSS2, ACTR1A, ACY3, ADAP2, AGT, ALDOB, ANO10, ANPEP, ANXA5, AP1M2, AP3S2, APOL3, ARHGAP25, ARHGDIB, ARSA, ASCC2, ASGR2, ATG9A, ATP6AP1, BABAM2, BCAS3,
BCKDHA, BMAL1, BRINP3, BSG, BTN3A3, C1orf116, C1QB, C1QC, C2, CA12, CACNB1, CALHM2, CAPN6, CASP7, CBS, CCL5, CD209, CD300C, CD33, CD3E, CD4, CD40, CD68, CD74, CD8B,
CES4A, CIDEB, CKMT1A, CKMT1B, CNTFR, COG1, COL1A2, COL4A5, COPG1, CRAT, CS, CSF1R, CTSA, CX3CR1, CXCL9, CXCR2P1, CXCR3, CYBRD1, DAGLB, DAXX, DAZAP2, DCAKD, DDX19B, DDX41, DEDD,
DGKA, DISP1, DPYD, DPYSL2, DTX3, ECH1, EDEM2, ERAL1, ETV5, FASLG, FBLIM1, FBLN7, FGF1, FLVCR2, FUT3, G6PD, GALT, GBA1, GM2A, GNAI2, GPR84, GRN, GSTK1, GSTM4, HADHA,
HCK, HECTD3, HLA-B, HLA-C, HLA-DMA, HLA-DPA1, HLA-DRB3, HLA-E, ICAM1, IDH3G, IFI30, IGHJ5, IGHV1-18, IGHV1-46, IGHV3-19, IGHV3-49, IGHV3-6, IGHV4-28, IGHV4-34, IGHV4-55, IGHV5-51, IGKV3-15, IGSF10, IL18BP, IP6K3,
IRF9, ITGB2, ITGB7, ITPRIPL1, LAG3, LAIR1, LAPTM5, LCP1, LCP2, LGALS9, LILRB3, MAOB, MAPK3, MISP, MOB3A, MOV10, MPEG1, MPI, MS4A8, MSI1, MSN, MVP, MX1, MYD88, NAGA,
NAPA, NCKAP1L, NFAM1, NFYC, NLRP3, NPIPA3, NRIP3, NRP1, NSG1, OR51E1, OXA1L, P2RY13, P2RY6, PARP12, PARVG, PDK2, PGAP4, PHGDH, PI4K2A, PIGS, PIGT, PLAT, PLCD1, PLD3, PLEKHO2,
POLDIP3, PPEF2, PPP1CA, PPP2R1A, PPP2R5D, PRF1, PROM1, PSEN2, PSMB9, PTPN6, RABGGTA, RAC2, RAI2, RARB, RBM23, REG1A, RHBDD2, RIPK3, RNF34, RNF4, RP11-294C11.2, RP11-812E19.9, SCAMP2, SCRN1, SCUBE2,
SDC4, SELPLG, SIGLEC10, SIGLEC7, SIRPG, SLAMF8, SLC1A4, SLC25A35, SLC2A5, SLC35F6, SLC43A3, SLC44A2, SLC44A4, SLC6A9, SMIM24, SPARC, SUOX, TAC3, TAGAP, TAP1, TAP2, TIMM22, TMBIM6, TMEM176B, TMT1B,
TMUB2, TPP1, TRAC, TRAF3IP2, TRBV7-2, TRPC4AP, TRPV2, TSPYL1, TTC31, UBA1, UBA7, UBB, UBE2L6, UCP2, VPS11, VPS16, VPS35L, VPS52, VRK3, VSIR, WARS1, YIPF3, ZBTB7C, ZNF384, ZSWIM1

Set: Premalignant Lesions Lynch Syndrome GSE106500 1
Study: GSE106500
